Set: Elimusertib hydrochloride_HCT15
Species: Homo sapiens
Database: Harmonizome dataset Tahoe Therapeutics Tahoe 100M Perturbation Atlas
Description: Elimusertib hydrochloride perturbation in HCT15 cell line (Tahoe Therapeutics)
Set type: drug perturbation
Association: gene-drug perturbation associations by differential expression of gene following drug perturbation
Measurement: gene expression by RNA-seq

Increased expression (100):
- HSP90AA1 (heat shock protein 90 alpha family class A member 1)
- SPTAN1 (spectrin alpha, non-erythrocytic 1)
- INTS6 (integrator complex subunit 6)
- APLP2 (amyloid beta precursor like protein 2)
- LRRC23 (leucine rich repeat containing 23)
- CEMIP2 (cell migration inducing hyaluronidase 2)
- JUN (Jun proto-oncogene, AP-1 transcription factor subunit)
- RNF213 (ring finger protein 213)
- ZSWIM6 (zinc finger SWIM-type containing 6)
- SCD (stearoyl-CoA desaturase)
- HSPA8 (heat shock protein family A (Hsp70) member 8)
- MYH9 (myosin heavy chain 9)
- WWOX (WW domain containing oxidoreductase)
- HNRNPA2B1 (heterogeneous nuclear ribonucleoprotein A2/B1)
- PIK3R3 (phosphoinositide-3-kinase regulatory subunit 3)
- DNAJA1 (DnaJ heat shock protein family (Hsp40) member A1)
- TENM3 (teneurin transmembrane protein 3)
- HNRNPA1 (heterogeneous nuclear ribonucleoprotein A1)
- LOC102724023 (glutamine amidotransferase class 1 domain containing 3B)
- VCL (vinculin)
- DYNC1H1 (dynein cytoplasmic 1 heavy chain 1)
- TPI1 (triosephosphate isomerase 1)
- FHIT (fragile histidine triad diadenosine triphosphatase)
- ZC3HAV1 (zinc finger CCCH-type containing, antiviral 1)
- SLC12A2 (solute carrier family 12 member 2)
- ATF3 (activating transcription factor 3)
- SLC9A1 (solute carrier family 9 member A1)
- MACROD2 (mono-ADP ribosylhydrolase 2)
- DSPP (dentin sialophosphoprotein)
- PARD3B (par-3 family cell polarity regulator beta)
- KRT19 (keratin 19)
- RIPK1 (receptor interacting serine/threonine kinase 1)
- PPP1R15A (protein phosphatase 1 regulatory subunit 15A)
- DDX3X (DEAD-box helicase 3 X-linked)
- FLNA (filamin A)
- STAT1 (signal transducer and activator of transcription 1)
- PARP14 (poly(ADP-ribose) polymerase family member 14)
- ACTN4 (actinin alpha 4)
- FOS (Fos proto-oncogene, AP-1 transcription factor subunit)
- EIF4G1 (eukaryotic translation initiation factor 4 gamma 1)
- TUFT1 (tuftelin 1)
- CRIM1 (cysteine rich transmembrane BMP regulator 1)
- AEBP2 (AE binding protein 2)
- CALR (calreticulin)
- RPL4 (ribosomal protein L4)
- ATP1A4 (ATPase Na+/K+ transporting subunit alpha 4)
- DDX5 (DEAD-box helicase 5)
- PCSK6 (proprotein convertase subtilisin/kexin type 6)
- RPS4X (ribosomal protein S4 X-linked)
- KDM3B (lysine demethylase 3B)
- DNAJB1 (DnaJ heat shock protein family (Hsp40) member B1)
- KRT18 (keratin 18)
- PDIA4 (protein disulfide isomerase family A member 4)
- ATP1B1 (ATPase Na+/K+ transporting subunit beta 1)
- CALM1 (calmodulin 1)
- IMMP2L (inner mitochondrial membrane peptidase subunit 2)
- TNS3 (tensin 3)
- HOMER1 (homer scaffold protein 1)
- HSP90AB1 (heat shock protein 90 alpha family class B member 1)
- HNRNPH1 (heterogeneous nuclear ribonucleoprotein H1)
- RIGI (RNA sensor RIG-I)
- MYL6 (myosin light chain 6)
- NUMA1 (nuclear mitotic apparatus protein 1)
- SLC16A3 (solute carrier family 16 member 3)
- ELOF1 (elongation factor 1)
- HSPH1 (heat shock protein family H (Hsp110) member 1)
- PPP1R13B (protein phosphatase 1 regulatory subunit 13B)
- NR4A3 (nuclear receptor subfamily 4 group A member 3)
- UTRN (utrophin)
- TRAPPC9 (trafficking protein particle complex subunit 9)
- RPL7 (ribosomal protein L7)
- GCLC (glutamate-cysteine ligase catalytic subunit)
- B2M (beta-2-microglobulin)
- EIF2AK2 (eukaryotic translation initiation factor 2 alpha kinase 2)
- FOSB (FosB proto-oncogene, AP-1 transcription factor subunit)
- POLR2A (RNA polymerase II subunit A)
- SOD2 (superoxide dismutase 2)
- RGS6 (regulator of G protein signaling 6)
- ARIH1 (ariadne RBR E3 ubiquitin protein ligase 1)
- PPL (periplakin)
- KDM4B (lysine demethylase 4B)
- BZW2 (basic leucine zipper and W2 domains 2)
- CHD4 (chromodomain helicase DNA binding protein 4)
- TIMP2 (TIMP metallopeptidase inhibitor 2)
- IER2 (immediate early response 2)
- NASP (nuclear autoantigenic sperm protein)
- KITLG (KIT ligand)
- EPB41L5 (erythrocyte membrane protein band 4.1 like 5)
- LIMCH1 (LIM and calponin homology domains 1)
- SYNE2 (spectrin repeat containing nuclear envelope protein 2)
- FAM53C (family with sequence similarity 53 member C)
- LDHA (lactate dehydrogenase A)
- EFNB2 (ephrin B2)
- HUWE1 (HECT, UBA and WWE domain containing E3 ubiquitin protein ligase 1)
- SEMA4A (semaphorin 4A)
- NUFIP2 (nuclear FMR1 interacting protein 2)
- SKI (SKI proto-oncogene)
- BAIAP2 (BAR/IMD domain containing adaptor protein 2)
- CEP250 (centrosomal protein 250)
- SPTBN1 (spectrin beta, non-erythrocytic 1)

Decreased expression (100):
- NDRG1 (N-myc downstream regulated 1)
- P4HB (prolyl 4-hydroxylase subunit beta)
- GAPDH (glyceraldehyde-3-phosphate dehydrogenase)
- ERRFI1 (ERBB receptor feedback inhibitor 1)
- GOLGA4 (golgin A4)
- ERO1A (endoplasmic reticulum oxidoreductase 1 alpha)
- DSCAM (DS cell adhesion molecule)
- FAT1 (FAT atypical cadherin 1)
- TMSB10 (thymosin beta 10)
- NFAT5 (nuclear factor of activated T cells 5)
- PLAUR (plasminogen activator, urokinase receptor)
- ARF4 (ARF GTPase 4)
- PRAG1 (PEAK1 related, kinase-activating pseudokinase 1)
- RBPJ (recombination signal binding protein for immunoglobulin kappa J region)
- PHLDA1 (pleckstrin homology like domain family A member 1)
- ZNF638 (zinc finger protein 638)
- SETD5 (SET domain containing 5)
- ZNF292 (zinc finger protein 292)
- ZCCHC7 (zinc finger CCHC-type containing 7)
- SEC31A (SEC31 homolog A, COPII component)
- TBC1D22A (TBC1 domain family member 22A)
- TPM4 (tropomyosin 4)
- MED13L (mediator complex subunit 13L)
- AHNAK (AHNAK nucleoprotein)
- PNISR (PNN interacting serine and arginine rich protein)
- SRP54 (signal recognition particle 54)
- LRBA (LPS responsive beige-like anchor protein)
- LUC7L3 (LUC7 like 3 pre-mRNA splicing factor)
- MON2 (MON2 regulator of endosome-to-Golgi trafficking)
- NF1 (neurofibromin 1)
- ARL5B (ARF like GTPase 5B)
- TNKS (tankyrase)
- COPB1 (coat protein complex I subunit beta 1)
- MBD5 (methyl-CpG binding domain protein 5)
- SLCO1B3 (solute carrier organic anion transporter family member 1B3)
- UBA6 (ubiquitin like modifier activating enzyme 6)
- TXNRD1 (thioredoxin reductase 1)
- TM9SF3 (transmembrane 9 superfamily member 3)
- GBE1 (1,4-alpha-glucan branching enzyme 1)
- HSPA5 (heat shock protein family A (Hsp70) member 5)
- NUP58 (nucleoporin 58)
- PIK3C2A (phosphatidylinositol-4-phosphate 3-kinase catalytic subunit type 2 alpha)
- ITGA2 (integrin subunit alpha 2)
- RAD51B (RAD51 paralog B)
- ANKRD17 (ankyrin repeat domain 17)
- CNOT2 (CCR4-NOT transcription complex subunit 2)
- UBE2D3 (ubiquitin conjugating enzyme E2 D3)
- EIF1 (eukaryotic translation initiation factor 1)
- WSB1 (WD repeat and SOCS box containing 1)
- N4BP2L2 (NEDD4 binding protein 2 like 2)
- VMP1 (vacuole membrane protein 1)
- AKAP9 (A-kinase anchoring protein 9)
- JMJD1C (jumonji domain containing 1C)
- RAB1A (RAB1A, member RAS oncogene family)
- TTC3 (tetratricopeptide repeat domain 3)
- ANKHD1 (ankyrin repeat and KH domain containing 1)
- HSP90B1 (heat shock protein 90 beta family member 1)
- KMT2E (lysine methyltransferase 2E (inactive))
- HMGA1 (high mobility group AT-hook 1)
- RBM39 (RNA binding motif protein 39)
- TMF1 (TATA element modulatory factor 1)
- UACA (uveal autoantigen with coiled-coil domains and ankyrin repeats)
- MINDY2 (MINDY lysine 48 deubiquitinase 2)
- RNMT (RNA guanine-7 methyltransferase)
- ACBD3 (acyl-CoA binding domain containing 3)
- CSNK1A1 (casein kinase 1 alpha 1)
- USP34 (ubiquitin specific peptidase 34)
- ANKRD11 (ankyrin repeat domain 11)
- KDM7A (lysine demethylase 7A)
- PRELID2 (PRELI domain containing 2)
- GARS1 (glycyl-tRNA synthetase 1)
- BLZF1 (basic leucine zipper nuclear factor 1)
- DLG1 (discs large MAGUK scaffold protein 1)
- SLC38A2 (solute carrier family 38 member 2)
- PARP4 (poly(ADP-ribose) polymerase family member 4)
- KDM4C (lysine demethylase 4C)
- RPS6 (ribosomal protein S6)
- LMAN1 (lectin, mannose binding 1)
- BRWD3 (bromodomain and WD repeat domain containing 3)
- TMEM41B (transmembrane protein 41B)
- PAN3 (poly(A) specific ribonuclease subunit PAN3)
- CDK19 (cyclin dependent kinase 19)
- WDR45B (WD repeat domain 45B)
- BIRC6 (baculoviral IAP repeat containing 6)
- SPRED2 (sprouty related EVH1 domain containing 2)
- SEC24A (SEC24 homolog A, COPII component)
- MORF4L2 (mortality factor 4 like 2)
- PRKRIP1 (PRKR interacting protein 1)
- MKI67 (marker of proliferation Ki-67)
- OGA (O-GlcNAcase)
- STRN3 (striatin 3)
- TPT1 (tumor protein, translationally-controlled 1)
- FTL (ferritin light chain)
- HM13 (histocompatibility minor 13)
- ZNF207 (zinc finger protein 207)
- COPA (coat protein complex I subunit alpha)
- PPP2R2A (protein phosphatase 2 regulatory subunit Balpha)
- CDCP1 (CUB domain containing protein 1)
- AP3B1 (adaptor related protein complex 3 subunit beta 1)
- SNX9 (sorting nexin 9)
